Gene set: SA-247592
Species: Homo sapiens
Database: Enrichr library LINCS L1000 Chem Pert Consensus Sigs
Set type: genes differentially expressed after treatment with a drug or compound
Resource: https://maayanlab.cloud/sigcom-lincs/#/Download

Up-regulated or higher (245):
UCHL1, NOTCH2, ABCA8, STN1, TSPAN4, IL27RA, SLC35E3, ARHGAP29, TESC, SYT1, PDGFRA, SERPINA3, CFI, NUP85, BCAP31, DCN, ELF5, NAGK, IGFBP5, CP, APOBEC3G, MAOA, PROS1, SPTSSA, FRY,
BEX3, HSD17B2, ETV5, AKAP12, GLRX, BSCL2, DPYD, PITPNC1, TFPI, KRT7, POSTN, RPL10, EFEMP1, EPCAM, CFD, DMAC2L, CHRDL1, PTGIS, KIT, FABP4, CDC20, ADGRG2, ISLR, TMEM255A, RARRES2,
ATP1A2, APOLD1, CLDN5, REG1A, MYH10, IGF1, FGA, GNPTAB, BCHE, PTDSS1, MAGEA1, PLA2G2A, PPP3CA, MYH11, SULF1, CDC25B, VEGFC, KIF14, USP22, ALCAM, LRRC17, ARL4A, CTSL, COL14A1, INHBA,
MTUS1, SYT17, NID1, KRT19, FAM114A1, CAST, GREM1, CD200, JPT1, PDK4, PCYOX1L, PHTF2, ALB, SPARC, RRAS2, CCR2, NFIB, DMD, MEF2C, PEX11A, OGN, CILP, CCL19, DPYSL3, CD55,
SHC1, LMOD1, SPG7, APOB, CNN1, SSPN, BTK, LMO2, SCN3A, TMEM50B, ADIRF, SERPINB6, TUBA1A, MAGEA6, LAPTM4B, TPD52L1, DDT, ELOVL2, CXCL12, NIT2, FAP, DIPK1A, CCL21, ROPN1B, CD36,
ALOX5, ST3GAL5, SERPINF1, PDLIM3, SGCE, DUSP1, PLCB1, ID3, LXN, LRCH4, ELK3, ACTA2, SLC15A2, LAGE3, CIRBP, MAOB, PDE4B, CPE, HMGB2, PRKAR2B, PRRX1, ROBO1, ASPN, SRPX, NR4A2,
AKT3, TCEA2, CTSK, RGS4, IGSF3, OAT, TMT1A, ACTG2, NT5E, SERPINA5, IL33, LEPR, UGT2B28, PAN2, CSRP2, PTTG1, LAMA4, ZBTB20, ICAM2, CFH, HOXA5, KCNJ8, NOTCH2NLA, GNAL, ADD3,
MFAP5, MYBPC1, S100A13, APOD, CENPX, MGP, PCOLCE, MAGEA3, ADH1B, THBS2, TCEAL2, BEX1, KLF2, ITGA7, CCNB2, RECK, FHL1, RARRES1, NME3, NID2, PHLDA1, FILIP1L, TMX4, NDRG2, ZMYM3,
FGG, PIMREG, KMO, SERPINE2, HDAC1, LDOC1, NNMT, GLT8D2, PDGFRL, PROM1, FN1, ARL6IP5, IDH1, EPS8, PRC1, TNXB, PLN, ADGRF5, TRIM2, EXOSC4, MAGEA12, CXCL14, AEBP1, RAB29, SFRP4,
DLC1, PCP4, IGFBP6, CYP1B1, RNFT2, ARNT2, TF, SFRP1, KRT18, ZFPM2, SKAP2, CHMP4A, C3, LTBP2, TSPAN7, PLSCR3, CIB1, VCAN, EIF4E2, LY6E

Down-regulated or lower (246):
ABHD6, ACE2, ACP6, ACTB, ACTN4, ADM, AHNAK2, AKR1B10, ALDH2, ALDH3A1, ALOX5AP, AMACR, AMPD3, ANXA3, AOC1, AQP3, ARAP2, ARG1, ARHGEF12, ASNS, ATF4, ATP9B, AZU1, BAG1, BASP1,
BCL11B, BIK, BMP2, CA2, CALML5, CAMK2N1, CCL4, CD82, CDA, CDCA4, CDK18, CELSR1, CHD7, CHEK1, CKB, CLC, CLTB, COL18A1, COL6A2, COL7A1, COX7B, CRCT1, CST7, CTSZ, CXCL1,
CXCL8, DACH1, DEFA4, DEFB1, DMTF1, DNAJB2, DNAJC6, DYNC1H1, EFNB2, EGLN3, EIF1AY, ELANE, EPHA4, EPHB4, EZR, F3, FABP5, FBN2, FCER1A, FCER1G, FCGR3B, FGFR3, FLG, FOSL1, FOSL2,
FZD5, GADD45A, GAL, GALNT3, GATAD2A, GATM, GIPC2, GNLY, GPC1, GPR37, GRIA2, HIVEP1, HLA-DQA1, HMOX1, HSPA2, HSPA8, HSPA9, ICAM1, IFITM1, IL1R2, IL1RN, IL32, IL33R, IMPA2, JAG1,
JUND, KAZN, KCTD5, KDM5D, KHDRBS3, KLF13, KLHL21, KLK10, KLK11, KLK6, KLK7, KLK8, KRT1, KRT16, KRT6A, LCK, LCN2, LEFTY1, LGALS8, LGR5, LRIG1, LY6D, LYPD3, MAN2A1, MAP7,
MAZ, MBP, MCOLN1, MGAM, MGLL, MKNK1, MMP10, MNDA, MPC2, MREG, MRPS16, MS4A3, MTCL1, MYO1D, MYO1E, N4BP1, NEFH, NKX2-2, NOP53, NPTX2, NRCAM, NRIP3, OLFML2A, OTULINL, PADI4,
PAK6, PCK1, PDGFA, PDZK1IP1, PFN1, PI3, PITX1, PITX2, PLAC8, PLAUR, PLBD1, PLEKHA5, PPIF, PPL, PPP1R15A, PRDX2, PRG2, PRR5L, PRTN3, PSAP, PSAT1, PSTPIP2, PTCH1, PTGES, QDPR,
RAB32, RAB38, RASIP1, RBM39, RGCC, RGS2, RHOB, RHOH, RNASE1, RNASE3, RNF167, RNF19B, RPS25, RPS4Y1, RUNX3, S100A11, S100A12, S100A2, S100A9, S100P, SELENOP, SENP6, SERPINB2, SERPINB3, SERPINB4,
SERPINB5, SERPINB7, SIK1, SIRT3, SLC16A6, SLC1A3, SLC22A4, SLC47A1, SLC7A1, SLC7A11, SLC7A5, SLCO4A1, SMAD7, SNCA, SOWAHC, SOX9, SPAG1, SPINK5, SPRR1B, SRC, ST18, STAT3, STC2, STK38L, STX1A,
STXBP2, SYNJ2, TGFA, TLK1, TNIP1, TPD52, TPM4, TRAF5, TRIM16, TRIM36, TUBA4A, TUBB2A, TUFT1, TXNDC9, TXNL1, TYRP1, VAMP1, YWHAE, ZC3H12A, ZNF395, ZNF468
